GSE57871 8 V 10 VORINOSTAT HUMAN
Homo sapiens, Enrichr library RummaGEO DrugPerturbations 2025

Study: GSE57871
Set type: genes differentially expressed after treatment with a drug or compound
Resource: https://rummageo.com/

Up-regulated or higher (311):
NRBP1, FTH1, SGK1, RAB30, SUOX, DYRK3, DDX49, ZKSCAN7, BUD23, TEX19, RGS2, APAF1, ZNF761, MVP, TRIM23, CDK7, IFT22, ZNF654, NMT2, EID1, ZNF394, RBBP5, SLC25A44, TMEM123, PGM2L1,
ZNF211, GNA12, SLC17A5, GCNT1, TUSC2, THEMIS2, FYTTD1, CSGALNACT2, PEX16, M6PR, UEVLD, PTHLH, TUBB2A, TAF11, FAM241A, CYTH3, MEF2C, GIT2, ATF3, VAMP8, MYORG, RAP2A, PRKAA2, NPPC, ZNFX1,
MICA, SUPT4H1, CDKN2D, SENP5, NCOA3, VCF1, STK17A, CGRRF1, AGFG2, WDR83, MC5R, HCCS, SLC67A2, CPEB3, ZNF738, OSER1, WDR91, MAP2K3, SGMS1, TENT5A, ZNG1C, GOLGA7, MYL6, WRAP53, TAX1BP1,
TRAM2, TUBB3, GASK1B, TRAFD1, LAPTM4B, PPP6C, CYB5R1, LIFR, BAHD1, MSRB1, ORMDL3, SOWAHB, CHMP1B, POLG2, MTMR3, MAMSTR, LAPTM4A, KLHL28, TENT5B, AVPI1, RNMT, ARL4D, PI4K2A, TMEM127, SNPH,
ANXA1, CEMIP2, DMXL1, LNX2, C19orf33, AAGAB, ZDHHC16, SERTAD2, MED20, FRMD6, HLA-E, NR4A3, REEP3, PIK3R1, ARRDC4, CDC42EP3, TMEM255B, RANBP6, ANKRD33B, CGN, SEMA7A, ABTB2, FNIP2, INPP5K, HEY1,
KLHL20, SEC22A, AKTIP, PRKAG2, CDC42SE2, KLHL7, MED21, HSD17B10, RASD2, TPPP, TOX4, ABHD11, SMAD5, IER5, SNN, TPRN, MAP3K3, GINM1, NATD1, RHOB, TENT5C, KCNMB4, SPTY2D1, ZBTB42, IL1RAP,
PKP2, CDADC1, FICD, NIPAL3, TBPL1, NKX3-1, ST3GAL5, TNFAIP1, BRK1, SEPTIN2, PLS3, CYTH1, SEC23A, TMEM191C, MEGF9, ACTR2, GSKIP, PRR13, ARHGAP9, RNASET2, SMTN, PAG1, NKIRAS1, MAP1LC3B, GNAI1,
MRTFA, EFNB2, RNF152, NUDT19, PITHD1, TRIM62, STK4, SRP14, PRRG1, MTFR1, FGFR1OP2, IRGQ, ZSCAN16, CDC37L1, RRM2B, HYCC1, YBX3, CCDC126, RHPN2, SGTB, CCNG1, ZNF493, PPM1D, CASP9, SEC14L2,
SECISBP2L, MSX2, SLC38A12, PTGES, ATP6AP1, CASP7, PRKAB2, GRB2, GTF2B, ALAD, RMC1, RAB8B, PPP2R5B, KRT222, TRAPPC1, NFATC2, ATG16L1, EVI5, SMIM10L2B, CHEK2, FBXO3, CXCR4, ZEB1, LUZP1, WDR47,
MFAP3, TPRG1L, OXR1, PACSIN2, TNKS2, TRAPPC14, NCOA4, DNAJB11, ORC4, USP53, CDC42EP2, BRD3OS, COX14, S100A10, RTL8C, CD274, CALM3, SLC31A1, POLR2K, SHOC2, IL10RB, GPAT3, OXSR1, MED29, SYBU,
UBXN1, BTG2, RUBCN, WNT7B, TNFRSF10B, FAM107B, RASAL2, TOMM34, CCM2L, INKA2, PLEKHM1, GDE1, HS6ST1, RPS27L, BCL2L11, UHMK1, GRHL1, TSPYL4, PELI1, SERAC1, PXK, SFXN3, GLO1, DAPK3, ARL6,
PHETA1, RPL28, POGLUT2, MPZL1, PRADC1, FNBP1L, FZD4, NR4A1, CCNYL1, PDZD11, TUFT1, GLRX2, EHD1, PLPP3, PEBP1, HLA-C, CPEB4, PLRG1, BAIAP2, CYLD, MTMR6, KHK, ATP6V0E1, LYSMD4, STX11,
DENND3, LRRC40, TXNDC12, SAR1A, NKIRAS2, ATP5MJ, TIGAR, HSBP1, ZNF81, BTBD3, C1GALT1

Down-regulated or lower (307):
ATAD2, NUP50, TUBGCP5, ZNF689, KEAP1, POLR3E, KDELR1, B4GALT1, EIF5, SRRM1, CAND1, NACC1, RABL6, RNPEPL1, NTSR1, E2F8, TDG, PARN, LRIG1, SACK1H, ARID1A, KBTBD11, WAC, ARF6, RNF135,
C9orf40, TMED10, MMS22L, ANKFY1, RAB1A, CCDC124, PPAN-P2RY11, MCM6, MVB12A, POLA2, BPTF, GDNF, DIAPH3, CHRAC1, TP53BP1, TRIM47, SLC25A15, RAD23A, TMT1B, EREG, INPP5E, TM2D3, ZNF827, WDR43, FBXO4,
MYRF, PTPN9, DESI2, CHCHD4, COX10, SCAF1, MUSK, KDM5C, NSD1, TSLIG3B, INO80D, EEF1A2, NFXL1, CCP110, COL9A3, PATZ1, ARHGAP19, KAT7, PDE4B, JADE2, ZNF395, AURKA, OGDHL, NIPSNAP2, ETV4,
NSD2, TMEM9, EEF2K, CSNK2A2, AEBP2, KDM3B, YWHAH, CYB5D2, TUBGCP3, BTBD2, TAF8, ANKMY1, AFG2B, OAS3, POLDIP3, ZBTB2, EIF4B, ZNF280D, RNF38, AP3D1, CTXN1, WDR76, EPC1, TRIM65, TSPAN14,
CCNL2, YDJC, YEATS4, YLPM1, RBM26, SRCAP, PPP3R1, SNX6, RPS24, NOL9, NCAPH, SMIM3, IL17RA, IRS1, TBC1D30, SNCG, MESD, NHSL1, NT5E, CIAPIN1, MORF4L1, ABCB10, PCIF1, PCBP1, HIPK1,
ZNF414, SUMO2, SMC5, BCL2L1, PCBP2, CCDC12, WDR33, SACK1F, EZR, HSPA4, RPRD2, RAD21, PRIM1, C11orf68, XIAP, DCAF1, ARMC7, AXL, MAD2L1, GPR107, SPATA20, KLHL2, NSUN4, FBLN1, CRLF3,
VDAC1, CEBPG, EVPL, SLC41A3, ARHGEF11, ASXL1, FAM169A, CREBBP, METTL9, STRN3, FAM120A, HOXA11, PROSER1, PRRC2A, VAPA, SHC1, NR1D1, NDUFS5, KBTBD2, MTX1, PLK4, PPRC1, FBXO9, CDT1, NUP62,
FAF2, CDC23, PTPN23, TLE5, HMGA2, USP22, BRIX1, ELP6, SNUPN, NFYC, SBF1, RBM39, DMAC2, UBE2C, SMC1A, MICALL1, MPV17, TIAL1, ARL6IP6, SLF2, PPIL1, HYLS1, PDCD7, RBPJ, RAVER1,
FNDC10, GPBP1, KCMF1, CERK, RAD23B, ITPKB, E2F3, TMEM245, SECISBP2, CCNA2, USP25, SINHCAF, AIDA, ADNP, DDX6, SMIM44, CDCA5, TBC1D22B, ERFE, HCFC1, KIF18B, MAPRE1, SPOP, SMG9, FAM3C,
CLCF1, TMEM223, ZFR, RTF1, RPRML, HMGXB4, CCDC43, RAET1E, POLR3D, INTS3, MMACHC, PUM2, MEPCE, STING1, SNX13, DDX24, MED28, TRMT112, KLHDC2, BRD1, MORF4L2, HMGA1, ZNF787, ZXDA, DBN1,
CBX1, ZBED1, ZNF584, MCM7, OTUD4, ZNF783, E2F1, PRRC2B, PYCR2, TERF2, CHST14, C17orf75, ZNF384, DCBLD2, ATRAID, PSMD3, LSM12, QRICH1, MYBL2, SOCS6, NUDCD3, CPSF2, UBE2R2, HOXB7, ZMYND8,
PRPF38B, MSL1, USP39, LIN9, TKFC, S100A14, EHMT1, CRKL, PTGES3, CNOT3, RFT1, ARAF, MIER3, RIN3, NUCKS1, DPY19L1, ANO1, PHC2, ANKRD40, CTDSP1, OR51B5, MRM1, ZNF148, WASF2, EIF3A,
ZIC5, CYP51A1, CRK, TPX2, G6PC3, AP1G1, ZFHX4
